Set: CRCGN016_MCF10A.TP53.M_24H:P03
Species: Homo sapiens
Database: Harmonizome dataset Carcinogenome Chemical Perturbation Carcinogenicity Signatures
Description: chlormadinone acetate 11.01 um perturbation at 24 h in MCF10A.TP53.M (Carcinogenome)
Set type: small molecule perturbation
Association: gene-small molecule perturbation associations by differential expression of gene following small molecule perturbation
Measurement: gene expression by L1000 assay

Increased expression (27):
- SLC25A13 (solute carrier family 25 member 13)
- CADM1 (cell adhesion molecule 1)
- BTK (Bruton tyrosine kinase)
- ALDOC (aldolase, fructose-bisphosphate C)
- FHL2 (four and a half LIM domains 2)
- IKBKE (inhibitor of nuclear factor kappa B kinase subunit epsilon)
- LSP1 (lymphocyte specific protein 1)
- LOC122526780 (uncharacterized LOC122526780)
- LYN (LYN proto-oncogene, Src family tyrosine kinase)
- LGMN (legumain)
- SYNGAP1 (synaptic Ras GTPase activating protein 1)
- CNPY3 (canopy FGF signaling regulator 3)
- IL1B (interleukin 1 beta)
- CHEK1 (checkpoint kinase 1)
- UCHL3 (ubiquitin C-terminal hydrolase L3)
- COPS7A (COP9 signalosome subunit 7A)
- STK10 (serine/threonine kinase 10)
- COL15A1 (collagen type XV alpha 1 chain)
- INSIG1 (insulin induced gene 1)
- LGALS3BP (galectin 3 binding protein)
- GATA2 (GATA binding protein 2)
- NALF1 (NALCN channel auxiliary factor 1)
- DNM3 (dynamin 3)
- PJA1 (praja ring finger ubiquitin ligase 1)
- FAT1 (FAT atypical cadherin 1)
- TBCCD1 (TBCC domain containing 1)
- TVP23B (trans-golgi network vesicle protein 23 homolog B)

Decreased expression (61):
- PLK1 (polo like kinase 1)
- MRPS16 (mitochondrial ribosomal protein S16)
- ACOT9 (acyl-CoA thioesterase 9)
- KRT14 (keratin 14)
- TXNDC9 (thioredoxin domain containing 9)
- NGRN (neugrin, neurite outgrowth associated)
- TUBB6 (tubulin beta 6 class V)
- BASP1 (brain abundant membrane attached signal protein 1)
- ADRB2 (adrenoceptor beta 2)
- NFKBIA (NFKB inhibitor alpha)
- POLR2I (RNA polymerase II subunit I)
- MRPS2 (mitochondrial ribosomal protein S2)
- COX5B (cytochrome c oxidase subunit 5B)
- MT1X (metallothionein 1X)
- TEX10 (testis expressed 10)
- ORMDL2 (ORMDL sphingolipid biosynthesis regulator 2)
- HSD17B11 (hydroxysteroid 17-beta dehydrogenase 11)
- GATD3 (glutamine amidotransferase class 1 domain containing 3)
- TSC22D3 (TSC22 domain family member 3)
- ASCC1 (activating signal cointegrator 1 complex subunit 1)
- HSPB1 (heat shock protein family B (small) member 1)
- HSD17B10 (hydroxysteroid 17-beta dehydrogenase 10)
- LMAN2L (lectin, mannose binding 2 like)
- ATP6V0B (ATPase H+ transporting V0 subunit b)
- INTS3 (integrator complex subunit 3)
- DCK (deoxycytidine kinase)
- LAMP3 (lysosome associated membrane protein 3)
- MTCH2 (mitochondrial carrier 2)
- RGS2 (regulator of G protein signaling 2)
- SDHB (succinate dehydrogenase complex iron sulfur subunit B)
- NFE2L1 (NFE2 like bZIP transcription factor 1)
- CCL13 (C-C motif chemokine ligand 13)
- HPS6 (HPS6 biogenesis of lysosomal organelles complex 2 subunit 3)
- PRR15L (proline rich 15 like)
- OXA1L (OXA1L mitochondrial inner membrane insertase)
- UBL5 (ubiquitin like 5)
- NDUFS3 (NADH:ubiquinone oxidoreductase core subunit S3)
- PSMB4 (proteasome 20S subunit beta 4)
- PLOD3 (procollagen-lysine,2-oxoglutarate 5-dioxygenase 3)
- MT2A (metallothionein 2A)
- CXCL13 (C-X-C motif chemokine ligand 13)
- CCT7 (chaperonin containing TCP1 subunit 7)
- NFIL3 (nuclear factor, interleukin 3 regulated)
- KIF22 (kinesin family member 22)
- AHCY (adenosylhomocysteinase)
- ITFG1 (integrin alpha FG-GAP repeat containing 1)
- TP53I3 (tumor protein p53 inducible protein 3)
- CDT1 (chromatin licensing and DNA replication factor 1)
- NDUFB7 (NADH:ubiquinone oxidoreductase subunit B7)
- STARD7 (StAR related lipid transfer domain containing 7)
- DDTL (D-dopachrome tautomerase like)
- TCTA (T cell leukemia translocation altered)
- SLC25A10 (solute carrier family 25 member 10)
- ZBTB16 (zinc finger and BTB domain containing 16)
- PRDX4 (peroxiredoxin 4)
- ABCF3 (ATP binding cassette subfamily F member 3)
- ATP5MC3 (ATP synthase membrane subunit c locus 3)
- PROCR (protein C receptor)
- TMEM265 (transmembrane protein 265)
- ADGRE5 (adhesion G protein-coupled receptor E5)
- TMEM127 (transmembrane protein 127)
